Gene set: TIPIN
Species: Homo sapiens
Database: Harmonizome dataset LINCS L1000 CMAP CRISPR Knockout Consensus Signatures
Description: TIMELESS interacting protein. The protein encoded by this gene is part of the replisome complex, a group of proteins that support DNA replication. It binds TIM, which is involved in circadian rhythm regulation, and aids in protecting cells against DNA damage and stress. Two pseudogenes and two transcript variants encoding different isoforms have been found for this gene. [provided by RefSeq, Jul 2014] (NCBI Entrez Gene Database, 54962)
Link: https://ncbi.nlm.nih.gov/gene/54962
Set type: gene perturbation
Association: gene-gene associations by differential expression of gene A following perturbation of gene B
Measurement: gene expression by L1000 assay

Increased expression (250):
MAL, CHEK2, IGFBP5, RBM34, DIRAS3, CDH3, GAP43, FCGBP, PLP1, GNAS, CFI, ERAP2, ARHGAP15, NRN1, ENO2, NCAM1, MEN1, LRRN3, ITM2A, MAP2K6, SLC4A4, NQO2, PMP2, FABP7, POLG2,
ECI2, S100B, DDX11, S100A10, DMD, MT1F, DCXR, KCNJ16, CAMK2N1, ASS1, PCP4, GDI2, ERGIC3, MGP, GLOD4, AK4, GYPC, PITPNC1, MT1HL1, ANKS1B, MT1H, ATP5F1C, L1CAM, A2M, RNF128,
DMAC2L, COMMD10, SNX10, ADPRM, AKAP7, ASH2L, ADRA2A, TFF1, TMEM176B, THYN1, FHL1, HILPDA, PRKCA, MAT2B, SELENOW, BCHE, CTSC, PECR, SPARC, PCSK1, RHOA, IKBKE, BPHL, STMN2, DDX50,
CRABP1, TSPAN7, SALL1, DHRS3, DUOX2, OLFM1, DYRK4, EPHB2, RMND1, CD200, VAPB, HOXB7, CDCA4, IFT52, ADK, TCEAL2, GATD3, ADAT1, MT1G, LPAR6, TNFSF10, NUP37, DHTKD1, VSNL1, AMZ2,
CD2, CCT4, SV2A, TAGLN2, PLGRKT, PRDX3, TBXA2R, BMP7, GGH, HAUS4, CRYL1, ARHGEF6, GEMIN2, CD3D, RBM3, SLC35A5, TMEM176A, LPXN, MATN2, RARRES1, CCK, MRPL19, GINS1, TMEM38B, GALNT12,
PDE3B, PSMB3, DPH5, RNASET2, IFRD2, KLRB1, FABP1, PLSCR4, PSMA1, MT1X, TUBB2A, MMP12, NAP1L3, ALDOC, TMT1A, GLO1, ACSF2, TTC1, RNF14, ATG5, IMPDH2, POT1, SMAGP, TGFBR2, RNASEH2A,
RPA3, GBP2, MAGT1, BIRC5, PRIM1, DAZAP2, SKAP2, MT2A, CCDC90B, ARID4A, RCN2, EDNRB, RNF130, CCNB1, SLC4A1, PNMA2, NUDT11, SAMHD1, PAFAH1B3, GGPS1, ZDHHC4, NPM1, PRKCQ, B3GNT1, NES,
TMEM230, XIC, CCNI, ARL3, MRPL39, MXI1, EDN3, DAXX, CDKN2C, GPR171, ARPC5, TYRP1, NTAQ1, TOMM20, PRKAG1, TUBB2B, SORD, NSL1, RADX, JPT1, SERPINB9, DDOST, GNAQ, MT3, GATM,
AKT3, ACP6, ARHGDIB, PSME1, PTTG1, APOBEC3G, TSPAN6, NDRG2, CSE1L, POP5, BEX1, CNOT8, PCSK1N, SUPT3H, TIMP4, TPX2, ABCG2, PLA2G2A, CNPY3, NDFIP1, ARL6IP1, HMGN2, DCHS1, GLYAT, DHPS,
CZIB, EPAS1, TPI1, YIPF5, EIF4EBP1, SLC16A4, ARL6IP5, TMEM100, SOX10, CLCA1, RPP40, RPL14, MIS18A, NUP85, TMEM47, GPA33, ABCA8, LSM2, RNASE6, HSPA12A, GNAO1, LMO3, PSMB9, CHGB, HOPX

Decreased expression (249):
USP7, MAP7, BASP1, S100P, AZGP1, CEACAM6, STK26, SLC38A1, EFNB2, TPSAB1, PERP, MTCL1, HSPA1A, MYB, CRISP3, S100A9, POU2AF1, SCUBE2, GREM1, KLK11, PPL, ACSL1, PRG2, PLXNC1, DOCK9,
S100A8, GAS6, CLC, MYO6, PXDN, HMOX1, COMP, RPS4Y1, IGF2R, CTNND1, GNA11, DYNLL1, GADD45A, KANK1, ADCY9, TMEM131L, CCN2, JMJD6, SCGB1D2, ACSL3, CLGN, TSPYL5, MMP9, TPD52, AMDHD2,
S100A12, MBD1, WASL, KLF5, SMAD7, MX1, RAPGEF2, TBC1D8, ISG15, YBX3, NPC1, HSPA4L, PMP22, LRRC15, RRAGD, COBL, NXN, RABEP2, ETS2, CHST15, BTG1, FTH1, LTF, TBC1D9, MLPH,
CYP4B1, AFF1, PAX5, CCL19, SHB, SLC20A1, RNASE1, MPRIP, CITED2, COL16A1, ARHGEF12, TOX3, SOCS1, TCF4, ZCCHC14, INSR, CXCL1, AMOTL2, PHACTR2, KCNK1, PLEKHM1, GPNMB, PRKCZ, GAB2, RAPGEF5,
CUX1, APOD, GATA2, DACH1, KIAA0930, SIK1, DDAH1, H2BC12, SLTM, AUTS2, CUL3, RTN2, GOLGA4, DEFA4, COL10A1, MYH9, MGLL, PPP1R3C, ENTPD4, ANKRD11, PRSS8, CPA3, ODC1, FABP4, TM4SF1,
PTK2, AGAP1, PDXDC1, MTUS1, TMC5, RNF6, KRT14, CSTA, PDPK1, NOTCH2NLA, MRPS30, MGRN1, TOB2, MCOLN1, ZZEF1, DRAM1, RYBP, ACO2, TENT5A, OSR2, SCGB2A2, SCGB2A1, IGHMBP2, COL11A1, ZDHHC11,
IRAK1, KIF5B, PLXND1, JMJD1C, HSPH1, DDX3X, LRPAP1, TUFT1, PILRB, MAPK8IP3, GLS, MYO1D, PYCARD, SEPHS2, KMT5B, LPIN1, SH3BP4, DCLK1, CYP1B1, COL1A1, NEAT1, CTSK, DSE, ATP2B1, MOK,
SLC75A1, PLXNB2, TACSTD2, GAREM1, SYNE1, PFKM, NOTCH2, ABCC1, HECA, DPP4, CILP, AP3D1, KRT23, UBAP2, ALOX15B, SLC12A2, EIF2AK3, JCHAIN, EIF1AY, ARHGAP17, AKAP8L, MIR22HG, CDH11, ARHGEF7, NAA15,
TRIO, STIP1, CEL, MVP, KLHL21, HPSE, TFAP2C, DCN, QPRT, MBL2, CRISPLD2, UBN1, FAM193A, IRF7, TIMP1, NBPF10, SAFB2, CAMP, ELANE, OSBPL1A, HERC1, HEATR1, PTPN13, HAUS3, SUSD6,
ARNT2, MAEA, SYT1, IFT122, YARS1, BAZ2A, DACT1, STK25, HLA-DQA1, CGA, TAGLN, SEPTIN10, CLEC16A, AEBP1, HTRA1, TASOR2, SLC35D1, STC2, CLCN7, SLC16A6, CD55, FST, TULP4, MARCKS
